Gene list: CPC006 PL21 6H-tgx-115-160.0
Species: Homo sapiens
Database: Enrichr library LINCS L1000 Chem Pert
Set type: genes differentially expressed after treatment with a drug or compound
Resource: https://clue.io/

Up-regulated or higher (96):
- NRSN2 (neurensin 2)
- CPNE3 (copine 3)
- KCNQ1 (potassium voltage-gated channel subfamily Q member 1)
- AFF1 (ALF transcription elongation factor 1)
- CLN5 (CLN5 lysosomal BMP synthase)
- SIGLEC8 (sialic acid binding Ig like lectin 8)
- AK2 (adenylate kinase 2)
- CCND2 (cyclin D2)
- CEBPB (CCAAT enhancer binding protein beta)
- HLA-C (major histocompatibility complex, class I, C)
- LOXL1 (lysyl oxidase like 1)
- CDK6 (cyclin dependent kinase 6)
- AOAH (acyloxyacyl hydrolase)
- CD33 (CD33 molecule)
- HIGD2A (HIG1 hypoxia inducible domain family member 2A)
- PTMA (prothymosin alpha)
- PLEKHH3 (pleckstrin homology, MyTH4 and FERM domain containing H3)
- EPOR (erythropoietin receptor)
- ARTN (artemin)
- ASRGL1 (asparaginase and isoaspartyl peptidase 1)
- HIGD1B (HIG1 hypoxia inducible domain family member 1B)
- APEH (acylaminoacyl-peptide hydrolase)
- REEP4 (receptor accessory protein 4)
- APOF (apolipoprotein F)
- HNRNPD (heterogeneous nuclear ribonucleoprotein D)
- ABCC8 (ATP binding cassette subfamily C member 8)
- PMPCA (peptidase, mitochondrial processing subunit alpha)
- AKAP13 (A-kinase anchoring protein 13)
- KDM4B (lysine demethylase 4B)
- CCL25 (C-C motif chemokine ligand 25)
- KAT8 (lysine acetyltransferase 8)
- FBXO9 (F-box protein 9)
- CENPN (centromere protein N)
- DNAAF2 (dynein axonemal assembly factor 2)
- CASP1 (caspase 1)
- GREM2 (gremlin 2, DAN family BMP antagonist)
- NPBWR2 (neuropeptides B and W receptor 2)
- COPZ1 (coat protein complex I subunit zeta 1)
- GRID2 (glutamate ionotropic receptor delta type subunit 2)
- EI24 (EI24 autophagy associated transmembrane protein)
- ZNF33B (zinc finger protein 33B)
- PODNL1 (podocan like 1)
- MISP (mitotic spindle positioning)
- RHOV (ras homolog family member V)
- EPS8 (EGFR pathway substrate 8, signaling adaptor)
- OTUB1 (OTU deubiquitinase, ubiquitin aldehyde binding 1)
- ALPG (alkaline phosphatase, germ cell)
- PPP2R5D (protein phosphatase 2 regulatory subunit B'delta)
- GOLGA2 (golgin A2)
- ANKRD2 (ankyrin repeat domain 2)
- DAPK1 (death associated protein kinase 1)
- CBLL1 (Cbl proto-oncogene like 1)
- APOBEC3G (apolipoprotein B mRNA editing enzyme catalytic subunit 3G)
- CAPN9 (calpain 9)
- NR2F6 (nuclear receptor subfamily 2 group F member 6)
- C2CD5 (C2 calcium dependent domain containing 5)
- PLXND1 (plexin D1)
- TAF1A (TATA-box binding protein associated factor, RNA polymerase I subunit A)
- ATN1 (atrophin 1)
- PRX (periaxin)
- STX1A (syntaxin 1A)
- PAGR1 (PAXIP1 associated glutamate rich protein 1)
- PNLIPRP2 (pancreatic lipase related protein 2 (gene/pseudogene))
- H2BC4 (H2B clustered histone 4)
- DYRK2 (dual specificity tyrosine phosphorylation regulated kinase 2)
- RAD50 (RAD50 double strand break repair protein)
- SHB (SH2 domain containing adaptor protein B)
- CCKBR (cholecystokinin B receptor)
- ST3GAL6 (ST3 beta-galactoside alpha-2,3-sialyltransferase 6)
- DLEC1 (DLEC1 cilia and flagella associated protein)
- ODR4 (odr-4 GPCR localization factor homolog)
- ITGB3 (integrin subunit beta 3)
- PTPN21 (protein tyrosine phosphatase non-receptor type 21)
- MTCL1 (microtubule crosslinking factor 1)
- DHRS12 (dehydrogenase/reductase 12)
- VAPB (VAMP associated protein B and C)
- TRIM13 (tripartite motif containing 13)
- AURKA (aurora kinase A)
- NRTN (neurturin)
- CENPE (centromere protein E)
- PMP22 (peripheral myelin protein 22)
- GNAI2 (G protein subunit alpha i2)
- DNTTIP2 (deoxynucleotidyltransferase terminal interacting protein 2)
- P4HA2 (prolyl 4-hydroxylase subunit alpha 2)
- CYREN (cell cycle regulator of NHEJ)
- NTRK2 (neurotrophic receptor tyrosine kinase 2)
- PKP3 (plakophilin 3)
- TRIB3 (tribbles pseudokinase 3)
- CMPK1 (cytidine/uridine monophosphate kinase 1)
- ERAP1 (endoplasmic reticulum aminopeptidase 1)
- SPACA9 (sperm acrosome associated 9)
- DLGAP2 (DLG associated protein 2)
- ARSD (arylsulfatase D)
- LSM14A (LSM14A mRNA processing body assembly factor)
- SPICE1 (spindle and centriole associated protein 1)
- RARB (retinoic acid receptor beta)

Down-regulated or lower (52):
XBP1 ALOX5 CCHCR1 CCL11 CANT1 ADAMTS2 PVALB ENPP1 DHRS2 ABCA6 HSPH1 ADAMTS7 CD320 HCG4 JADE2 CDK2 DDX18 APBB2 COG7 CPOX TBX10 SH3BP5 CEP135 ATXN10 PTK2
ALDH3B1 DNAJC9 CORIN HHLA1 DPY19L2P2 PLPP1 PVR CPNE6 CRK CENPC ABCA5 HFE OLFML2B RPL39L AP1M2 CDC14B ARHGAP19 KLHL21 CHAT NTRK2 AQP1 EML3 ATXN7L1 NOP14-AS1 COL11A2
USP22 EED
